# FBXO17

Organism: Homo sapiens
Source: CM4AI KOLF21J CRISPRi Gene Perturbation Atlas, Harmonizome

Up-regulated genes (256):
P2RY2, TCF21, FCGR2A, SLFN12L, BIN2, CCDC124, TAS2R46, TMEM202, DRC2, GDF7, ADRB3, TIGD2, CSTL1, RHCG, PCDHGB1, TMTC1, ARHGEF37, PRDM1, EDN3, TRIM35, CFAP126, KRT23, SCG2, CDHR5, DAB2IP,
TXNDC2, RBM25, TAS2R13, TNFRSF14, HMX1, ZNF250, MBP, PRSS54, TNFSF8, C1QTNF8, RHD, PNCK, OOSP3, RNASEL, SMIM17, COL14A1, P2RY13, GUCY2D, ARHGEF3, CCNI2, ABCG5, KIAA2012, ACTL10, PCDHA8, COL6A5,
TH, SPINK5, GREM1, CCNO, OR3A1, KRTAP13-4, PLVAP, AKAP14, SLC25A41, CLDN14, BTBD16, CEP135, IL36R, TBX20, TRDN, SLC22A13, LRFN5, GPT, ASCL1, ST6GALNAC2, GK3, NANOS3, RBM15B, GBP6, SPINK2,
COL2A1, LRRC4, PLAAT4, NEK7, LCN12, GPAT3, THBS1, PGR, UBE2M, XIAP, POU2AF1, CSNK2A2IP, GSN, AHSP, PLXDC2, C5orf52, FAM246C, NTSR1, KHDC3L, NHERF4, TMPRSS15, TRIM37, PKP1, ELMOD3, RSPH14,
ARHGEF26, CXCL13, NRROS, ZBTB32, P2RY6, EPHA2, NKPD1, PAX8, ACTR10, VWDE, CWH43, KNG1, ATG13, GCNT4, C17orf107, GFOD1, NRL, CARD9, NDUFS8, RXFP2, SLC10A6, DUXA, LMNB1, ENPP6, HAPSTR2,
NLRP13, CYP3A43, TBC1D28, CD3D, PIWIL1, CCDC91, OR2B6, ZNF547, AGXT2, PTK6, CST11, ZAN, OR52A5, CXorf58, PSD2, SEL1L2, GPR149, SELPLG, ZNF215, TEX38, SLC22A7, AGAP2, RPN1, PPP2R2D, HSPB9,
DACT3, BLK, CLCN1, FXYD5, TEX52, ZNF577, SOX1, TMPRSS3, NME9, MYL2, CITED2, DMRTC1, CA5B, PCDHAC2, AMER3, ST6GALNAC4, DRD2, GABPB1, CEMP1, H4C14, CD22, PICALM, GNG8, POTEF, HDC,
IRX4, CPAMD8, CITED1, CELA3B, ARID5A, STPG3, CYP2C18, GPD1, GGN, C20orf144, CCL5, RGPD6, BHLHA9, CYBB, MAGEA2B, LY6G6D, OR4D2, GLYATL3, ARHGAP23, UNC45B, H2BC8, MORC4, MORC1, HRCT1, PABPC1L2B,
CACNG2, PRAP1, VAMP4, ITGBL1, MYO7B, CRH, DHH, PNMA5, TBX1, OSTN, GABRD, BAHCC1, SUN5, CLEC1A, SYP, FAM81B, TRPC5OS, HES7, TGOLN2, FAIM2, ZKSCAN7, RSPH10B2, MAJIN, ERMN, ZNF571,
IL6, IGFL3, PKP2, MAFA, HIPK2, CRIP1, ADGRE3, UBE2A, HHEX, SLC18B1, RHBDF2, ACRBP, EPHB2, PLCL1, GPR22, GNA15, CYP2C19, CIMAP1B, USP26, JMJD6, GLO1, APOA1, P3H1, FAM90A11, AADACL3,
RPEL1, GPR50, CPSF4L, ZNF281, CMPK2, CTAGE9
